MGS1215 Murine age8wk gastroc tenotomized d2 v contralateral control GSE25908
Mus musculus, Enrichr library SysMyo Muscle Gene Sets

Study: GSE25908
Set type: genes differentially expressed in disease samples or models against controls
Resource: http://sys-myo.rhcloud.com/

Up-regulated or higher (7):
- Alas1 (aminolevulinic acid synthase 1)
- Amhr2 (anti-Mullerian hormone type 2 receptor)
- Arhgap20 (Rho GTPase activating protein 20)
- Atp13a5 (ATPase type 13A5)
- Dusp8 (dual specificity phosphatase 8)
- Srf (serum response factor)
- Trp53inp2 (transformation related protein 53 inducible nuclear protein 2)
